Quinestrol_NCI-H596
Homo sapiens, Harmonizome dataset Tahoe Therapeutics Tahoe 100M Perturbation Atlas

Quinestrol perturbation in NCI-H596 cell line (Tahoe Therapeutics)

Set type: drug perturbation
Association: gene-drug perturbation associations by differential expression of gene following drug perturbation
Measurement: gene expression by RNA-seq

Increased expression (100):
- KMT2C (lysine methyltransferase 2C)
- FN1 (fibronectin 1)
- MYO1E (myosin IE)
- EGFR (epidermal growth factor receptor)
- EPS8 (EGFR pathway substrate 8, signaling adaptor)
- BACE2 (beta-secretase 2)
- AKAP13 (A-kinase anchoring protein 13)
- PTK2 (protein tyrosine kinase 2)
- ZC3HAV1 (zinc finger CCCH-type containing, antiviral 1)
- FAT1 (FAT atypical cadherin 1)
- PLOD2 (procollagen-lysine,2-oxoglutarate 5-dioxygenase 2)
- SMYD3 (SET and MYND domain containing 3)
- PARD3 (par-3 family cell polarity regulator)
- PDE4D (phosphodiesterase 4D)
- KANSL1 (KAT8 regulatory NSL complex subunit 1)
- HNRNPC (heterogeneous nuclear ribonucleoprotein C)
- RPL12 (ribosomal protein L12)
- LDHA (lactate dehydrogenase A)
- BRAF (B-Raf proto-oncogene, serine/threonine kinase)
- THSD4 (thrombospondin type 1 domain containing 4)
- GPHN (gephyrin)
- ABL2 (ABL proto-oncogene 2, non-receptor tyrosine kinase)
- EHBP1 (EH domain binding protein 1)
- ALCAM (activated leukocyte cell adhesion molecule)
- MED13L (mediator complex subunit 13L)
- SQSTM1 (sequestosome 1)
- SLC2A13 (solute carrier family 2 member 13)
- MSI2 (musashi RNA binding protein 2)
- ERBIN (erbb2 interacting protein)
- TMF1 (TATA element modulatory factor 1)
- IMMP2L (inner mitochondrial membrane peptidase subunit 2)
- CTNNB1 (catenin beta 1)
- ZBTB20 (zinc finger and BTB domain containing 20)
- PMEPA1 (prostate transmembrane protein, androgen induced 1)
- ELL2 (elongation factor for RNA polymerase II 2)
- FNDC3B (fibronectin type III domain containing 3B)
- ITGA2 (integrin subunit alpha 2)
- RUNX1 (RUNX family transcription factor 1)
- ITPRID2 (ITPR interacting domain containing 2)
- EFNA5 (ephrin A5)
- AFDN (afadin, adherens junction formation factor)
- FLNB (filamin B)
- TCF12 (transcription factor 12)
- NFAT5 (nuclear factor of activated T cells 5)
- TTC3 (tetratricopeptide repeat domain 3)
- PABPC1 (poly(A) binding protein cytoplasmic 1)
- CDK13 (cyclin dependent kinase 13)
- GDA (guanine deaminase)
- SMAD3 (SMAD family member 3)
- GMDS (GDP-mannose 4,6-dehydratase)
- TBC1D22A (TBC1 domain family member 22A)
- FNIP1 (folliculin interacting protein 1)
- ZMYM2 (zinc finger MYM-type containing 2)
- SAMD4A (sterile alpha motif domain containing 4A)
- ARHGAP32 (Rho GTPase activating protein 32)
- SRGAP1 (SLIT-ROBO Rho GTPase activating protein 1)
- HERC4 (HECT and RLD domain containing E3 ubiquitin protein ligase 4)
- DOCK4 (dedicator of cytokinesis 4)
- TBC1D5 (TBC1 domain family member 5)
- PLEKHA5 (pleckstrin homology domain containing A5)
- TPT1 (tumor protein, translationally-controlled 1)
- MAGI3 (membrane associated guanylate kinase, WW and PDZ domain containing 3)
- SLTM (SAFB like transcription modulator)
- ARID4B (AT-rich interaction domain 4B)
- DST (dystonin)
- AGAP1 (ArfGAP with GTPase domain, ankyrin repeat and PH domain 1)
- RASSF8 (Ras association domain family member 8)
- FNDC3A (fibronectin type III domain containing 3A)
- RPS8 (ribosomal protein S8)
- SMCHD1 (structural maintenance of chromosomes flexible hinge domain containing 1)
- CTIF (cap binding complex dependent translation initiation factor)
- GNPDA1 (glucosamine-6-phosphate deaminase 1)
- RORA (RAR related orphan receptor A)
- HNRNPA2B1 (heterogeneous nuclear ribonucleoprotein A2/B1)
- TENT5A (terminal nucleotidyltransferase 5A)
- PITPNC1 (phosphatidylinositol transfer protein cytoplasmic 1)
- BIRC6 (baculoviral IAP repeat containing 6)
- HIVEP2 (HIVEP zinc finger 2)
- RPLP1 (ribosomal protein lateral stalk subunit P1)
- PPP3CA (protein phosphatase 3 catalytic subunit alpha)
- TNFRSF10B (TNF receptor superfamily member 10b)
- TRIO (trio Rho guanine nucleotide exchange factor)
- MARCHF7 (membrane associated ring-CH-type finger 7)
- DENND5B (DENN domain containing 5B)
- ADAMTS6 (ADAM metallopeptidase with thrombospondin type 1 motif 6)
- PRELID2 (PRELI domain containing 2)
- TAF15 (TATA-box binding protein associated factor 15)
- RTN4 (reticulon 4)
- AKAP12 (A-kinase anchoring protein 12)
- ESYT2 (extended synaptotagmin 2)
- CUL4A (cullin 4A)
- CANX (calnexin)
- PDLIM5 (PDZ and LIM domain 5)
- ATP9B (ATPase phospholipid transporting 9B)
- BBX (BBX high mobility group box domain containing)
- NDRG1 (N-myc downstream regulated 1)
- CERS6 (ceramide synthase 6)
- HSPH1 (heat shock protein family H (Hsp110) member 1)
- PLCB1 (phospholipase C beta 1)
- MED13 (mediator complex subunit 13)

Decreased expression (100):
- VIM (vimentin)
- FTL (ferritin light chain)
- PTMA (prothymosin alpha)
- HSP90AA1 (heat shock protein 90 alpha family class A member 1)
- GAPDH (glyceraldehyde-3-phosphate dehydrogenase)
- FTH1 (ferritin heavy chain 1)
- TMSB10 (thymosin beta 10)
- ERO1A (endoplasmic reticulum oxidoreductase 1 alpha)
- HSP90B1 (heat shock protein 90 beta family member 1)
- RPL35A (ribosomal protein L35a)
- LOC102724023 (glutamine amidotransferase class 1 domain containing 3B)
- VCL (vinculin)
- UBE2D3 (ubiquitin conjugating enzyme E2 D3)
- EXT1 (exostosin glycosyltransferase 1)
- TANC2 (tetratricopeptide repeat, ankyrin repeat and coiled-coil containing 2)
- EIF1 (eukaryotic translation initiation factor 1)
- POTEF (POTE ankyrin domain family member F)
- GPC6 (glypican 6)
- HDLBP (high density lipoprotein binding protein)
- SP100 (SP100 nuclear body protein)
- MORF4L2 (mortality factor 4 like 2)
- KIF5B (kinesin family member 5B)
- ZNF292 (zinc finger protein 292)
- PRKCA (protein kinase C alpha)
- RPL19 (ribosomal protein L19)
- MAP4K4 (mitogen-activated protein kinase kinase kinase kinase 4)
- RPS24 (ribosomal protein S24)
- NAMPT (nicotinamide phosphoribosyltransferase)
- MT2A (metallothionein 2A)
- EEF2 (eukaryotic translation elongation factor 2)
- SERPINE1 (serpin family E member 1)
- RPS12 (ribosomal protein S12)
- PDE10A (phosphodiesterase 10A)
- PTBP3 (polypyrimidine tract binding protein 3)
- NCOR1 (nuclear receptor corepressor 1)
- CALR (calreticulin)
- MCL1 (MCL1 apoptosis regulator, BCL2 family member)
- SLC2A1 (solute carrier family 2 member 1)
- DCBLD2 (discoidin, CUB and LCCL domain containing 2)
- PKM (pyruvate kinase M1/2)
- KMT2E (lysine methyltransferase 2E (inactive))
- HSP90AB1 (heat shock protein 90 alpha family class B member 1)
- RBM25 (RNA binding motif protein 25)
- ARID1B (AT-rich interaction domain 1B)
- TAX1BP1 (Tax1 binding protein 1)
- PCCA (propionyl-CoA carboxylase subunit alpha)
- PSD3 (pleckstrin and Sec7 domain containing 3)
- RPL37A (ribosomal protein L37a)
- GBE1 (1,4-alpha-glucan branching enzyme 1)
- SETD5 (SET domain containing 5)
- GLS2 (glutaminase 2)
- CD55 (CD55 molecule (Cromer blood group))
- PTPN12 (protein tyrosine phosphatase non-receptor type 12)
- TXNIP (thioredoxin interacting protein)
- NKD1 (NKD inhibitor of Wnt signaling pathway 1)
- CCNI (cyclin I)
- SEC23A (SEC23 homolog A, COPII component)
- HSPD1 (heat shock protein family D (Hsp60) member 1)
- GOLGA4 (golgin A4)
- CDH13 (cadherin 13)
- PPFIA1 (PPFI scaffold protein A1)
- IGFBP3 (insulin like growth factor binding protein 3)
- NR4A3 (nuclear receptor subfamily 4 group A member 3)
- RAP1B (RAP1B, member of RAS oncogene family)
- ERC2 (ELKS/RAB6-interacting/CAST family member 2)
- GFPT1 (glutamine--fructose-6-phosphate transaminase 1)
- JMJD1C (jumonji domain containing 1C)
- PDE3A (phosphodiesterase 3A)
- ARIH1 (ariadne RBR E3 ubiquitin protein ligase 1)
- SLC2A3 (solute carrier family 2 member 3)
- HSPA5 (heat shock protein family A (Hsp70) member 5)
- TOP1 (DNA topoisomerase I)
- LRRFIP1 (LRR binding FLII interacting protein 1)
- NBAS (NBAS subunit of NRZ tethering complex)
- COPA (coat protein complex I subunit alpha)
- GRB10 (growth factor receptor bound protein 10)
- SND1 (staphylococcal nuclease and tudor domain containing 1)
- IGF2BP2 (insulin like growth factor 2 mRNA binding protein 2)
- TLK1 (tousled like kinase 1)
- TXNRD1 (thioredoxin reductase 1)
- KTN1 (kinectin 1)
- SEMA3A (semaphorin 3A)
- YWHAZ (tyrosine 3-monooxygenase/tryptophan 5-monooxygenase activation protein zeta)
- SLC38A2 (solute carrier family 38 member 2)
- BIRC3 (baculoviral IAP repeat containing 3)
- NUFIP2 (nuclear FMR1 interacting protein 2)
- SYAP1 (synapse associated protein 1)
- PGK1 (phosphoglycerate kinase 1)
- LSAMP (limbic system associated membrane protein)
- ANKRD11 (ankyrin repeat domain 11)
- TBC1D8 (TBC1 domain family member 8)
- UBR1 (ubiquitin protein ligase E3 component n-recognin 1)
- ANKRD12 (ankyrin repeat domain 12)
- BRIP1 (BRCA1 interacting DNA helicase 1)
- CPEB4 (cytoplasmic polyadenylation element binding protein 4)
- RPS19 (ribosomal protein S19)
- LMNA (lamin A/C)
- PCNX4 (pecanex 4)
- RPS6 (ribosomal protein S6)
- ENO1 (enolase 1)
